isoleucine GSE62673 mcf7:161
Homo sapiens, Enrichr library MCF7 Perturbations from GEO

Study: GSE62673
Set type: genes differentially expressed in MCF7 cells after a perturbation
Resource: http://www.ncbi.nlm.nih.gov/geo/

Up-regulated or higher (269):
IRF1, GSE1, AKAP17A, COLGALT2, SERPINE2, AKR1C1, TNFAIP3, SMG1, CLGN, TOB2, TYRP1, KHDC4, DDX60, IRF7, PYCR1, MAFF, MTUS1, ABCA1, XYLT1, PHGDH, TSLIG2, CLIP1, KLF10, LARP6, PARP6,
CCDC170, CLK1, BBC3, GDF15, LAMP3, RBM7, BCL2L2, NEAT1, INTS12, R3HDM2, GADD45A, LUC7L, SLC1A5, ANXA3, DHRS3, MGLL, JUN, EFNA1, EPAS1, SGPL1, SHMT2, MIR22HG, BDKRB2, SLX1A, KLF5,
NFKBIA, SNAPC1, SLC7A1, MTHFD2, NARS1, HMOX1, WDR33, MAP1B, VEGFA, CLK4, ABCA12, TIMM44, CSNK2A2, SNHG3, ADM, GEM, ULK1, RNF146, KCNE4, PTPN2, HPGD, MARCKS, CARS1, AKR1C2, SOX4,
ASS1, SLC25A36, DLX2, YARS1, INHBE, YAF2, EIF1, AGA, CBS, KDM6B, UPF2, SLC7A2, MID1IP1, CCNG2, F7, CYP1A1, TET3, RND3, ZFR, PIP5K1B, UST, MEX3C, ASNS, TMEM268, VPS37C,
HSPA6, BCL3, DUSP10, PRPF38B, PRR4, MAP1LC3B, LUC7L2, CDV3, NFKBIL1, SNHG17, RPS6KA2, NFE2L1, NFKBIB, NIBAN1, CREB3L2, RNF44, GARS1, CSRNP2, CAMTA2, EFHD1, KLHL24, BCL6, ATXN1, IARS1, BTG2,
TES, OAS1, GLRX, XPOT, RIT1, ETS2, CRTC3, ZNF593, SAT1, BEST1, USP3, S100A14, TANC2, AEN, ZMAT3, LMO4, GPR87, EPRS1, N4BP3, GPKOW, SLC1A4, FGF18, CEBPG, IFIT1, ESRP1,
PNRC1, FAS, KCMF1, DDIT3, CDKN1A, KDM4A, KLF4, RELB, CEBPB, AHR, MAFB, RNF187, ZRSR2, TJP1, GNA13, LONP1, PHLDA3, DDIT4, SNHG32, C8orf33, PPM1E, TARS1, IFRD1, BIRC3, ARHGEF2,
DET1, RAB5A, PPM1D, ICAM1, VLDLR, ALDH3B2, ATF3, ANKRD11, TNFRSF10B, NUPR1, TCEA1, TNF, STC2, SLPI, MKNK2, TIMP3, RIGI, STEAP1, RNF19B, HERPUD1, CD55, PLAC1, IER5, KRT81, PRNP,
LRIF1, RDH16, PCK2, JUNB, MARS1, CCL20, TRIB3, CD44, FIP1L1, NFIL3, RSRP1, OVOL1, LARP1, SYNE3, DNAJB9, SLC35E2A, AARS1, ZFAND1, KLF3, TSC22D3, BCL2L11, PQBP1, TGFBI, WARS1, EIF1B,
TRIB1, PRLR, UPF3B, RSL24D1, TP53, SLC3A2, ZFY, CHAC1, GTPBP2, CXCL8, TXNIP, GPR37L1, SH3BGR, DCLK1, RAB32, SLC7A5, CDC42EP1, ATF4, GCC1, SCYL2, RBCK1, H3C2, SAP30L-AS1, EIF4EBP1, SLC7A11,
KRT83, KCTD15, PPP1R15A, AOPEP, WAC, ZCCHC8, KPNA4, SOS1, TAF1D, RCN1, S100P, SOX9, ZNF592, CBX4, PSPH, VEZF1, CLIC4, LCN2, SARS1

Down-regulated or lower (331):
MICB, TACC3, BRCA1, FERRY3, RBL1, PFKM, MSH2, RIDA, TMSB15A, EIF2B3, DHRS1, QPRT, DRG1, SRR, ACKR3, SHCBP1, CENPM, KIF14, BRIP1, GINS3, HSPA14, HSD17B6, FDPS, ASF1B, FADS1,
SPANXB1, ENO1, MLLT11, CRYZ, SALL2, ACTG2, HELLS, CA12, MGP, CSRP2, MRPL58, SRSF2, GALNT12, TIMELESS, TRIP13, CKB, C1GALT1C1, STAU2, ALG8, TUBA1B, ECI2, PCYT2, NUBP1, MCM5, NSDHL,
CENPN, MRPL49, ALG9, ATAD2, RAD54B, TCP1, CENPU, NSMCE4A, RBM12, PODXL, ZWILCH, SMC2, DARS2, H2AJ, BUB1B, ARMCX1, CDK1, POLQ, CUTC, HADH, NXN, KIFBP, DHFR, TUBB4B, GBE1,
BRINP2, CENPQ, CAV1, LRP8, FN3KRP, OLFML2A, INTS13, PCLAF, NELL2, RRM1, PTOV1, MFAP2, KCNJ8, MLH1, ORC1, PSMA1, ABHD3, GINS2, SNX7, TYMS, UBE2N, NCAPG, FDX1, RFC3, EFEMP1,
ACAT1, NCAPD3, DLEU2, ALDH9A1, CTNNAL1, CRYBG1, PRIM1, TBCCD1, DUT, LIN7A, HSD17B11, SACS, FEN1, SUV39H1, PCYOX1L, PRPS1, LHX2, POP7, PIH1D1, ETFB, WDR76, RECQL4, BCKDK, MPI, HPSE,
SLC25A11, UGT2B17, GLMN, BLM, CDK2, INSIG1, DNMT3B, MSMB, HPRT1, EHHADH, STXBP1, TCEA2, DDX19A, DLGAP5, UBR7, EPM2AIP1, TMT1A, MAPK3, NPY1R, PSMC4, MCM4, ANXA6, CDC45, MRPL23, TUBG1,
SNRPA1, NR5A2, CCT4, ADD3, EXO1, NES, RIBC2, ALDOC, SUCLG1, TUBB6, C5, GJA1, MANEA, MSMO1, MCM6, MCM10, CEP15, MELK, MTHFD1, AOX1, DNA2, FABP5, PBK, GMPPA, GALE,
ASMTL, PYGL, HSD17B4, POLE2, PMP22, GOT2, GNB5, AURKB, NCAPG2, MCMBP, SRSF6, BDH1, HACD1, IMPA2, MAP3K6, MCM2, PHYH, FANCI, HAUS5, NUP62CL, NRGN, TUBB3, SLC27A3, SRSF3, ENO2,
TUBA3C, SPOUT1, CLPB, FH, KIF11, SUV39H2, KIF20B, ELOVL6, IDH2, RET, SLC29A1, ASCL1, PPP4R3B, TK1, SQLE, CENPI, MICA, NDRG4, CORO1A, PLCG2, PCNA, SPANXC, ERCC6L, LOC81691, KDELR3,
CARHSP1, PFKP, BAG3, POLA2, COX16, HJURP, VRK1, PNP, KYAT3, HPF1, MCM3, MT1X, FAM216A, NELFCD, NDUFS1, HMGCS1, FHOD1, HSPA2, ADK, MAP6D1, POLD3, LIG1, SLC38A6, TNNT1, UNG,
CASP7, BRINP3, LDHB, CDT1, SCD, TIPIN, ACAT2, POLD1, TEX30, RAD54L, CALR, CDC6, RRM2, TUBA4A, NECTIN3, RECQL, NUSAP1, TMEM97, GPER1, RPA2, CCNE2, CYTH2, SKP2, BRIX1, RAD51AP1,
XRCC5, EXOSC9, IGSF1, SPC25, IDI1, GPN3, FKBP1B, GINS4, MPHOSPH9, SNRNP25, KIF20A, DTL, POP1, GLA, AGR2, MUM1, CHAF1A, SIGLEC15, ADH5, GMPPB, MCM7, MAIP1, ANKMY2, NAE1, COCH,
EIF4A3, ILF2, FDFT1, POLA1, CBR3, GINS1, TTK, CHRNA5, LPAR6, RPA1, IVNS1ABP, TUBB, MRS2, MYH10, RFC4, GSTO1, AMDHD2, RAB31, KCNS3, NAT1, GNG4, NUP85, CDC123, LSM5, RBM14,
PRPS2, SMYD3, NUP37, DSN1, SFN, TRIM52
